Gene list: CPC011 PC3 6H-geldanamycin-10.0
Species: Homo sapiens
Database: Enrichr library LINCS L1000 Chem Pert
Set type: genes differentially expressed after treatment with a drug or compound
Resource: https://clue.io/

Up-regulated or higher (90):
- ACP1 (acid phosphatase 1)
- ACTN2 (actinin alpha 2)
- AIF1 (allograft inflammatory factor 1)
- AKAP8L (A-kinase anchoring protein 8 like)
- ANP32A (acidic nuclear phosphoprotein 32 family member A)
- APEH (acylaminoacyl-peptide hydrolase)
- ARSD (arylsulfatase D)
- ASRGL1 (asparaginase and isoaspartyl peptidase 1)
- ATP11B (ATPase phospholipid transporting 11B (putative))
- AURKA (aurora kinase A)
- BBLN (bublin coiled coil protein)
- BSPRY (B-box and SPRY domain containing)
- C1orf56 (chromosome 1 open reading frame 56)
- C5 (complement C5)
- CASP8 (caspase 8)
- CBLL1 (Cbl proto-oncogene like 1)
- CCDC144A (coiled-coil domain containing 144A)
- CCL25 (C-C motif chemokine ligand 25)
- CENPC (centromere protein C)
- CHST5 (carbohydrate sulfotransferase 5)
- CNTN1 (contactin 1)
- COCH (cochlin)
- COL1A2 (collagen type I alpha 2 chain)
- CRTAP (cartilage associated protein)
- DICER1 (dicer 1, ribonuclease III)
- DRD2 (dopamine receptor D2)
- DVL1 (dishevelled segment polarity protein 1)
- EDA2R (ectodysplasin A2 receptor)
- ENSA (endosulfine alpha)
- EPAS1 (endothelial PAS domain protein 1)
- EPN2 (epsin 2)
- ERLIN1 (ER lipid raft associated 1)
- FRS3 (fibroblast growth factor receptor substrate 3)
- GADD45A (growth arrest and DNA damage inducible alpha)
- GAPDH (glyceraldehyde-3-phosphate dehydrogenase)
- GDI2 (GDP dissociation inhibitor 2)
- GID8 (GID complex subunit 8 homolog)
- HSP90B1 (heat shock protein 90 beta family member 1)
- HSPH1 (heat shock protein family H (Hsp110) member 1)
- IDH2 (isocitrate dehydrogenase (NADP(+)) 2)
- IDUA (alpha-L-iduronidase)
- IGHM (immunoglobulin heavy constant mu)
- ITGA4 (integrin subunit alpha 4)
- JUN (Jun proto-oncogene, AP-1 transcription factor subunit)
- KIF15 (kinesin family member 15)
- LMF2 (lipase maturation factor 2)
- MAPKAPK5-AS1 (MAPKAPK5 antisense RNA 1)
- MELK (maternal embryonic leucine zipper kinase)
- MNAT1 (MNAT1 component of CDK activating kinase)
- NPEPL1 (aminopeptidase like 1)
- NQO2 (N-ribosyldihydronicotinamide:quinone dehydrogenase 2)
- NREP (neuronal regeneration related protein)
- OSER1 (oxidative stress responsive serine rich 1)
- PHGDH (phosphoglycerate dehydrogenase)
- PKLR (pyruvate kinase L/R)
- PLPBP (pyridoxal phosphate binding protein)
- PLS1 (plastin 1)
- PLSCR2 (phospholipid scramblase 2)
- PLSCR4 (phospholipid scramblase 4)
- PLXNA1 (plexin A1)
- PLXNB1 (plexin B1)
- PODXL (podocalyxin like)
- POLD4 (DNA polymerase delta 4, accessory subunit)
- POLG2 (DNA polymerase gamma 2, accessory subunit)
- POP5 (POP5 ribonuclease P/MRP subunit)
- POU3F2 (POU class 3 homeobox 2)
- PRB1 (proline rich protein BstNI subfamily 1)
- PTK2B (protein tyrosine kinase 2 beta)
- REEP4 (receptor accessory protein 4)
- RFPL2 (ret finger protein like 2)
- RFX1 (regulatory factor X1)
- RGS5 (regulator of G protein signaling 5)
- RIMS2 (regulating synaptic membrane exocytosis 2)
- RITA1 (RBPJ interacting and tubulin associated 1)
- RPA2 (replication protein A2)
- RPL18 (ribosomal protein L18)
- SIKE1 (suppressor of IKBKE 1)
- SLC22A1 (solute carrier family 22 member 1)
- SLC29A1 (solute carrier family 29 member 1 (Augustine blood group))
- SLC30A10 (solute carrier family 30 member 10)
- SOX11 (SRY-box transcription factor 11)
- SPINK2 (serine peptidase inhibitor Kazal type 2)
- SPPL2B (signal peptide peptidase like 2B)
- SQLE (squalene epoxidase)
- SRGN (serglycin)
- STIMATE (STIM activating enhancer)
- WNT7A (Wnt family member 7A)
- WSB2 (WD repeat and SOCS box containing 2)
- ZNF586 (zinc finger protein 586)
- ZWINT (ZW10 interacting kinetochore protein)

Down-regulated or lower (27):
- KAT7 (lysine acetyltransferase 7)
- ALDH4A1 (aldehyde dehydrogenase 4 family member A1)
- SPAG7 (sperm associated antigen 7)
- NNT (nicotinamide nucleotide transhydrogenase)
- VPS26C (VPS26 endosomal protein sorting factor C)
- LEPR (leptin receptor)
- BBS4 (Bardet-Biedl syndrome 4)
- TLCD3A (TLC domain containing 3A)
- SLC17A7 (solute carrier family 17 member 7)
- BDH2 (3-hydroxybutyrate dehydrogenase 2)
- ARID5B (AT-rich interaction domain 5B)
- PRY (PTPN13 like Y-linked)
- HNRNPH3 (heterogeneous nuclear ribonucleoprotein H3)
- EGFR (epidermal growth factor receptor)
- LINC01565 (long independently transcribed non-coding RNA 1565)
- ATRX (ATRX chromatin remodeler)
- ATF1 (activating transcription factor 1)
- CLDN7 (claudin 7)
- RAB3GAP2 (RAB3 GTPase activating non-catalytic protein subunit 2)
- BLCAP (BLCAP apoptosis inducing factor)
- B4GALT4 (beta-1,4-galactosyltransferase 4)
- AP3S2 (adaptor related protein complex 3 subunit sigma 2)
- ACRV1 (acrosomal vesicle protein 1)
- CNOT4 (CCR4-NOT transcription complex subunit 4)
- GNL3L (G protein nucleolar 3 like)
- ADCK2 (aarF domain containing kinase 2)
- KHDRBS3 (KH RNA binding domain containing, signal transduction associated 3)
